Organism: Homo sapiens
Source: Enrichr library LINCS L1000 Chem Pert Consensus Sigs
Set type: genes differentially expressed after treatment with a drug or compound
Resource: https://maayanlab.cloud/sigcom-lincs/#/Download

Up-regulated or higher (242):
ABCA1, ABCA8, ABCC3, ABCG1, ADAM28, AHNAK, AHR, AMDHD2, AMIGO2, ANKRA2, ANKRD10, ANKRD28, ANXA1, ANXA4, APOD, ARHGAP12, ARHGEF3, ARL6IP1, ATF4, ATG14, ATP5MC2, ATP9A, AXIN1, BCAS1, BNIP3L,
BTG1, CA12, CALML5, CAMK2N1, CAMLG, CBLB, CCNB1IP1, CCNG1, CCNG2, CCNI, CD55, CD99, CDC25B, CDIPT, CDK19, CDK7, CDKN1B, CIRBP, CLDN4, CLEC2B, CRBN, CREBL2, CSGALNACT1, CST1, CTSK,
CXCL14, CXCL8, CYTH1, DCN, DEPP1, DEPTOR, DHRS3, DNAJC12, DUSP4, DUSP6, DYNC1I2, EFNA1, EIF3D, EIF3E, EIF3F, EIF3H, EIF3L, EIF4B, EPS8, ERBB2, ERBB3, EVI2A, F2RL1, FAXDC2, FBLN2,
FOXN3, FOXO3, FOXO4, FXR1, GAB2, GABARAPL1, GADD45B, GBP2, GCC2, GLUL, GNLY, GPM6B, GPR137B, GPR37, GULP1, HBP1, HDAC5, HECA, HNMT, HNRNPA1, HSD17B11, HSD17B2, IER3, IFITM1, IGBP1,
IGF1R, IGF2BP3, IL1R1, IMPDH2, IRS1, IRS2, ISG20, ITGB5, ITPR3, IVNS1ABP, KCNN4, KDM3A, KIF13B, KLF6, KLF7, KLF9, KLHDC2, KLHL21, KLHL24, KYNU, LETMD1, LGR4, LIMS1, LRRC1, LXN,
MAFF, MAN1A1, MARCKS, MARF1, MET, METTL9, MGLL, MLPH, MMP7, MT1M, MTMR11, MTUS1, MVP, MXI1, MYC, NCOA2, NDRG1, NFKBIA, NMRK1, NOP53, NOTCH2NLA, NPC1, NRIP1, NSA2, NT5E,
NTAN1, NUPR1, OPN3, OPTN, OSER1, PAEP, PCMTD2, PDK4, PERP, PHF3, PIK3IP1, PLAT, PLEKHA5, PLIN2, PLSCR1, PNRC1, POLD4, POLR1D, PTPN12, RAB40B, RAB9A, RALA, RALGDS, RB1CC1, RETREG2,
RGS10, RIOK3, RNASE1, RNASET2, RNF103, RPL14, RPL35A, RPL36, RPS6KA5, RRAGC, RSL24D1, S100P, SAT1, SDCBP, SELENOP, SEMA3C, SERINC1, SERPINF1, SH3BGRL, SINHCAF, SIRT1, SKAP2, SLC16A6, SLC35E2B, SLC38A2,
SMPDL3A, SOD2, SOX4, SP100, SPOCK1, SPSB3, SQSTM1, SRPX, STAT6, STX1A, STX7, SYF2, TBC1D15, TFPI, TGIF1, TIPARP, TLK1, TM4SF1, TMEM140, TNFAIP6, TNFSF10, TNIP1, TOM1L1, TRPS1, TSC22D1,
TSC22D3, TUT7, TXNIP, UBE2B, UBXN1, UFC1, USP3, UXT, VAT1, VPS13C, WASL, WDR45, YPEL5, ZFAND1, ZMYND8, ZNF217, ZNF277

Down-regulated or lower (243):
ABAT, ABCB6, ACACA, ACLY, ACOT7, ADO, AGT, AKIRIN1, ALB, ALCAM, ALDH1A1, ALDOC, ANP32A, APOB, ASNS, ASS1, ATP1B1, ATP5IF1, ATP5MC1, ATP5MF, ATP6V0D1, ATP6V0E2, AUNIP, BAG2, BCHE,
BMP7, C3, CAPN1, CBX6, CCDC85B, CCND1, CCND2, CDC25A, CDC6, CDC7, CDH2, CHORDC1, CIAPIN1, CLU, CNN3, CSRP2, CSTA, CTPS1, CX3CR1, CYB5A, CYCS, CYP4B1, DACH1, DDIT4, DHCR24,
DHCR7, DIO1, DKC1, DNAJB1, DPH2, DTL, DUSP14, DUSP2, EBNA1BP2, EBP, EED, EIF5A, EPHX1, FABP1, FABP6, FADS1, FADS2, FAM216A, FARSA, FASN, FASTKD5, FDFT1, FDPS, FEN1, FGFBP1,
FH, FKBP14, FOLR1, FOSL1, G6PD, GATAD2A, GBP1, GCLM, GINS1, GINS2, GLIPR1, GRWD1, GSTA1, HMGCS1, HNRNPAB, HSD17B10, HSPA14, HSPA1A, HSPA4L, HSPH1, ICMT, IDI1, INSIG1, ISOC2, JMJD6,
JPT1, KCNJ16, KLC2, KLK10, KPNA2, KRT13, KRT5, KRT6A, LAMP3, LAPTM4B, LCMT2, LEF1, LGR5, LIMCH1, LIPG, LMNB1, LMNB2, LRP8, LRRC59, MAK16, MAT2A, MCM10, MFAP4, MGAT2, MLEC,
MLLT11, MNDA, MRPL12, MRPS12, MSMO1, MYBL2, MYCBP, MYH10, NDUFAF1, NDUFS6, NME1, NOLC1, NOP16, NOP56, NSF, NXN, NXT1, ODC1, P3H2, PARP1, PARP2, PCCB, PCP4, PDE8B, PDSS1,
PEA15, PFN2, PGC, PHGDH, PI3, PIK3C2B, PIK3R3, PNO1, PNP, PODXL, POLA2, POLE2, POLR3K, POP1, POP5, POU2AF1, PPP1R3C, PRMT1, PRPS1, PSAT1, PSME3, PTP4A3, PYCR1, QDPR, RAB5IF,
RANBP1, RANBP6, RBM14, REG1A, REG3A, RFC3, RFC4, RGS4, RRP1B, RRS1, RTN1, S100A2, S100A8, SAC3D1, SACS, SCD, SCG5, SDF2L1, SDF4, SFN, SHCBP1, SKP2, SLC15A2, SLC31A1, SLC7A5,
SLC7A6, SLCO1B3, SLIRP, SMCO4, SNRNP40, SNRPF, SORD, SPAG6, SQLE, SRM, SRPRB, SSX2IP, STIP1, STT3A, SUB1, TFRC, TIGAR, TIMM17A, TIMM8B, TK1, TMEM97, TNFRSF12A, TOR3A, TRIAP1, TRIP13,
TSLIG3A, TSPYL1, TUBB6, TUBG1, TYMS, UBE2G2, UBE2S, UCHL1, UCHL3, VCP, VRK1, VSNL1, WDR3, WDR77, WT1, WWC1, ZBED2, ZWINT

Set: GSK-2126458
